Compound: tetroquinone
Species: Homo sapiens
Database: DSigDB
Evidence: expression signature from Connectivity Map microarrays

Down in MCF7 cells (2):
AP1S1, SLC35E2A
